Insoluble Proteins Enriched In Cortex Of 8 Wk R6/2 Mice Vs WT PMID29166617
Homo sapiens, Enrichr library HDSigDB Human 2021

Study: PMID:29166617
Set type: gene signatures collected for Huntington's disease research
Resource: https://www.hdinhd.org/

Genes (51):
AFF4, AHI1, AIMP1, AKAP12, ARL6IP4, ATG9A, ATP6V0A1, ATP8A1, ATP8B1, BIN2, BPTF, CAMSAP2, CAPN5, CEP170, CHMP1A, COL5A2, COPA, CYCS, DIDO1, EML6, G6PD, HSPA12A, HSPD1, IMPACT, LAMA1,
LAMA4, LMF2, LMNB1, LMTK3, MAGED2, MARCKS, MECP2, MINK1, MYO9A, NCAM1, NEMF, NIPBL, NTM, PLIN5, PRP4K, RAB1A, RBM28, SCAF11, SMPD3, SRRT, SYNGR3, THRAP3, TPI1, TRIP12, TRO,
ZC3H18
